Organism: Homo sapiens
Source: Harmonizome dataset LINCS L1000 CMAP Chemical Perturbation Consensus Signatures
Set type: small molecule perturbation
Association: gene-small molecule associations by differential expression of gene following small molecule perturbation
Measurement: gene expression by L1000 assay

Increased expression (27):
DUSP13B, PFKL, GNAI1, VPS28, PREB, TDRD7, PSME2, STAT1, CDK5RAP2, NDST3, SLC30A3, UVRAG, PLA2G6, RSRC2, MT2A, SHOX2, YPEL1, RPGRIP1, USP16, ART3, NT5DC3, PARP12, FGF13, TRIM31, MCM2,
CCT7, KCNJ14

Decreased expression (32):
- PLCB3 (phospholipase C beta 3)
- FBXO11 (F-box protein 11)
- CDC20 (cell division cycle 20)
- CISH (cytokine inducible SH2 containing protein)
- PKP2 (plakophilin 2)
- P2RY10 (P2Y receptor family member 10)
- CRLF2 (cytokine receptor like factor 2)
- PLSCR3 (phospholipid scramblase 3)
- PNKP (polynucleotide kinase 3'-phosphatase)
- PNMA8A (PNMA family member 8A)
- GDF11 (growth differentiation factor 11)
- NPEPL1 (aminopeptidase like 1)
- COL4A5 (collagen type IV alpha 5 chain)
- C1orf50 (chromosome 1 open reading frame 50)
- CNTLN (centlein)
- SEMA5A (semaphorin 5A)
- ZBTB3 (zinc finger and BTB domain containing 3)
- PRPH2 (peripherin 2)
- CSH1 (chorionic somatomammotropin hormone 1)
- TNS1 (tensin 1)
- CHEK1 (checkpoint kinase 1)
- MAPKAPK3 (MAPK activated protein kinase 3)
- HMGN5 (high mobility group nucleosome binding domain 5)
- ERMAP (erythroblast membrane associated protein (Scianna blood group))
- HSD17B10 (hydroxysteroid 17-beta dehydrogenase 10)
- SALL2 (spalt like transcription factor 2)
- FGFR2 (fibroblast growth factor receptor 2)
- CHMP4A (charged multivesicular body protein 4A)
- CSHL1 (chorionic somatomammotropin hormone like 1)
- ID4 (inhibitor of DNA binding 4)
- PNPLA4 (patatin like domain 4, phospholipase and triacylglycerol lipase)
- ZNF334 (zinc finger protein 334)

Set: BRD-K94011376
